Organism: Homo sapiens
Source: Harmonizome dataset CM4AI KOLF21J CRISPRi Gene Perturbation Atlas
Set type: gene perturbation
Association: gene-gene perturbation associations by differential expression of gene A following perturbation of gene B
Measurement: gene expression by RNA-seq

Increased expression (182):
CEACAM20, OR51D1, ALPK2, DIRAS3, RSPO3, PAX2, FOXR1, MUC5B, LRRC53, HORMAD2, GPR151, TM4SF5, MILR1, OR8A1, KLRK1, SLC46A3, PI16, RXFP2, UBE2U, ADAMTSL5, NLRP5, NEUROD2, IRX5, NPC1L1, METTL21C,
FGF7, THEMIS, REM1, MPO, CRYGC, HBZ, NPIPA3, SPDYE11, TRIM42, SPP2, ZPBP2, TNFRSF9, FBXL8, SLC6A4, HNF4A, OR6F1, SPEM1, HTRA4, LOC124903317, BEND2, EIF2S3B, GMCL2, CCDC198, G6PC1, CCDC187,
H4C13, GARIN6, GSG1L2, LOC124903372, CIMIP4, SPATA31F1, SPMIP7, MIOX, FOXC2, AKAP4, NRN1, RGS9BP, NKX2-2, CLDN9, TPTE, GDF10, BARHL1, IFNL1, PIWIL1, PRR4, GJD2, VCX3A, OPN5, NPIPB8, CSAG1,
GRAP, SPMAP1, TGM6, FAM135B, CLRN1, SLC17A8, SCNN1B, TNR, EFCAB3, POF1B, B4GALNT2, ZBP1, SLC13A2, MAB21L3, CDH17, CXCR3, OCM, CHRNA6, LRRC15, DSC1, CLEC18C, PCDHGA2, TCP11X2, SAMD9, FAM177B,
RNASE13, PTPN22, DNAJC10, SYNGR4, A3GALT2, OR13G1, LGALS12, CMPK2, FGF16, SLC25A31, APOL3, APOL1, PPP1R27, CCDC166, HTR4, MAGEA2B, CHIT1, ALOX5AP, DYTN, ZP2, VAV1, PGR, RORC, SLFN12L, PSG8,
TMIGD2, ESCO1, FBXL5, PIMREG, LPAR5, TEKT5, S100A11, GNPTAB, PANX1, ING2, PANK3, ZNF514, NFKBIA, GALK1, RIOX2, ZNF75D, RPL35A, ZNF441, SHQ1, CWC25, FAM50A, AHRR, VPS52, CSAD, CIPC,
ARPC1B, ENTHD1, ZNF225, SERF2, ELP5, SPINDOC, EXTL2, PBRM1, NACA, TRMT112, UFM1, ZIK1, RPL38, PHF10, FAM234B, RPL10A, LENG1, HMG20B, ORMDL3, NID2, TULP3, ABHD12B, RTF2, JAKMIP1, SCUBE2,
RBMXL1, EPS8, ATP5F1A, THOC2, CALCOCO1, ZNF333, ATP6V0C

Decreased expression (91):
- MCPH1 (microcephalin 1)
- DEPP1 (DEPP autophagy regulator 1)
- CLPX (caseinolytic mitochondrial matrix peptidase chaperone subunit X)
- APP-DT (APP divergent transcript)
- ZNF251 (zinc finger protein 251)
- TRIM72 (tripartite motif containing 72)
- TMEM18 (transmembrane protein 18)
- EIF2B3 (eukaryotic translation initiation factor 2B subunit gamma)
- PARD3B (par-3 family cell polarity regulator beta)
- CLEC4A (C-type lectin domain family 4 member A)
- SGCG (sarcoglycan gamma)
- HNRNPD (heterogeneous nuclear ribonucleoprotein D)
- STUM (stum, mechanosensory transduction mediator homolog)
- C2orf69 (chromosome 2 open reading frame 69)
- TMEM222 (transmembrane protein 222)
- IFT57 (intraflagellar transport 57)
- FAM153A (family with sequence similarity 153 member A)
- DMBX1 (diencephalon/mesencephalon homeobox 1)
- DMRTC1B (DMRT like family C1B)
- C8orf48 (chromosome 8 open reading frame 48)
- TNFRSF6B (TNF receptor superfamily member 6b)
- UNC45B (unc-45 myosin chaperone B)
- BTBD19 (BTB domain containing 19)
- AZGP1 (alpha-2-glycoprotein 1, zinc-binding)
- NOTUM (notum, palmitoleoyl-protein carboxylesterase)
- CDH5 (cadherin 5)
- STRBP (spermatid perinuclear RNA binding protein)
- STEAP4 (STEAP4 metalloreductase)
- SIX6 (SIX homeobox 6)
- ACOT12 (acyl-CoA thioesterase 12)
- LANCL3 (LanC like family member 3)
- KLHL1 (kelch like family member 1)
- ARR3 (arrestin 3)
- ST6GALNAC2 (ST6 N-acetylgalactosaminide alpha-2,6-sialyltransferase 2)
- PLCZ1 (phospholipase C zeta 1)
- GNGT2 (G protein subunit gamma transducin 2)
- TF (transferrin)
- TPPP3 (tubulin polymerization promoting protein family member 3)
- SMIM17 (small integral membrane protein 17)
- EXTL1 (exostosin like glycosyltransferase 1)
- CLDN14 (claudin 14)
- TBX1 (T-box transcription factor 1)
- ALOX15B (arachidonate 15-lipoxygenase type B)
- ACE2 (angiotensin converting enzyme 2)
- OR51M1 (olfactory receptor family 51 subfamily M member 1)
- SMIM22 (small integral membrane protein 22)
- MBOAT4 (membrane bound ghrelin O-acyltransferase MBOAT4)
- MAP3K4-AS1 (MAP3K4 antisense RNA 1)
- SYT15B (synaptotagmin 15B)
- DEDD (death effector domain containing)
- TRAM1L1 (translocation associated membrane protein 1 like 1)
- ATAD3B (ATPase family AAA domain containing 3B)
- RAG2 (recombination activating 2)
- RUFY4 (RUN and FYVE domain containing 4)
- TMIE (transmembrane inner ear)
- SPATA9 (spermatogenesis associated 9)
- CSDC2 (cold shock domain containing C2)
- OSBPL11 (oxysterol binding protein like 11)
- NCBP2 (nuclear cap binding protein subunit 2)
- DOT1L (DOT1 like histone lysine methyltransferase)
- PI4KA (phosphatidylinositol 4-kinase alpha)
- PCDHGA11 (protocadherin gamma subfamily A, 11)
- CD109 (CD109 molecule)
- ARHGAP12 (Rho GTPase activating protein 12)
- GMFB (glia maturation factor beta)
- ZNF18 (zinc finger protein 18)
- AMOTL1 (angiomotin like 1)
- HECTD2 (HECT domain E3 ubiquitin protein ligase 2)
- ARSJ (arylsulfatase family member J)
- LCOR (ligand dependent nuclear receptor corepressor)
- TPMT (thiopurine S-methyltransferase)
- CA11 (carbonic anhydrase 11 (inactive))
- PJA2 (praja ring finger ubiquitin ligase 2)
- FRS2 (fibroblast growth factor receptor substrate 2)
- RBPJ (recombination signal binding protein for immunoglobulin kappa J region)
- GDAP1 (ganglioside induced differentiation associated protein 1)
- SLC22A23 (solute carrier family 22 member 23)
- SCN3B (sodium voltage-gated channel beta subunit 3)
- SEPTIN2 (septin 2)
- MAGI3 (membrane associated guanylate kinase, WW and PDZ domain containing 3)
- CHMP1A (charged multivesicular body protein 1A)
- SH2B3 (SH2B adaptor protein 3)
- PRKD3 (protein kinase D3)
- IFT74 (intraflagellar transport 74)
- NCLN (nicalin)
- LY6G5C (lymphocyte antigen 6 family member G5C)
- STK31 (serine/threonine kinase 31)
- ZNF502 (zinc finger protein 502)
- C2orf80 (chromosome 2 open reading frame 80)
- USP14 (ubiquitin specific peptidase 14)
- FBXO36 (F-box protein 36)

Gene set: MAP3K12
mitogen-activated protein kinase kinase kinase 12. This gene encodes a member of the serine/threonine protein kinase family. This kinase contains a leucine-zipper domain and is predominately expressed in neuronal cells. The phosphorylation state of this kinase in synaptic terminals was shown to be regulated by membrane depolarization via calcineurin. This kinase forms heterodimers with leucine zipper containing transcription factors, such as cAMP responsive element binding protein (CREB) and MYC, and thus may play a regulatory role in PKA or retinoic acid induced neuronal differentiation. Alternatively spliced transcript variants encoding different proteins have been described.[provided by RefSeq, Jul 2010] (NCBI Entrez Gene Database, 7786)
